Organism: Homo sapiens
Source: Harmonizome dataset CM4AI KOLF21J CRISPRi Gene Perturbation Atlas
Set type: gene perturbation
Association: gene-gene perturbation associations by differential expression of gene A following perturbation of gene B
Measurement: gene expression by RNA-seq

Increased expression (216):
ACOT4, TRPC7, GUCY2D, HAS1, TNFSF15, AVEN, IL1R2, SIAH3, NPFF, ZMYND10, IL22RA1, C5orf58, RHOXF2, CHRDL2, GNRHR, ADAM18, ADAMTSL4-AS2, PRR20G, H2AC1, B3GNT6, CHST5, SCPPPQ1, TRIM10, LGALS2, TMEM176B,
OR1A1, CABP4, ANAPC13, ALOX15, ADGRE3, RXFP2, CPLX3, OR4D9, INHBB, PRLHR, F2, ZNF467, NAA11, KCNE4, C1orf141, OR52A5, AVP, ALPK2, PBOV1, ASB10, BMP3, EPHX4, FAM90A1, ERMP1, SIGLEC9,
DPEP2, USH1G, PRB1, C1QTNF9B, SPRR2F, KRT81, FRG2C, MYH6, MCHR2, ANGPTL8, DEPP1, NSG2, SPATA46, DEFB131B, TEX55, CFAP97D2, NOTCH2NLB, SPDYE8, FAM90A11, CATSPERH, TREX2, TTR, DOK7, OR2A5, OASL,
DEFB1, CLDN9, NXPE1, MAL, OR51B2, CD79A, ARHGEF39, RASAL3, PRR4, CCR4, CCR9, PHLDB2, GDF9, SOAT2, C15orf62, SLC60A2, PRSS37, OPTN, KCNA2, NXNL1, SLC13A2, ZNF132, GAL3ST2, PCDHGB5, EHF,
RGCC, KCNA7, CMTM5, SMYD1, PRSS56, AGR2, LAMB4, WNT10B, CTAGE4, SCML4, DLX2, NTN5, SPHKAP, ITGB3, PTPN20, CLEC4A, EGR2, CSF1R, ANKS4B, MOBP, IFNL4, MAB21L2, MRAP, LGALS12, TPSB2,
GOLGA6C, AMER2, SRD5A2, LPA, CLCA4, CYP2W1, GPR150, OR10G3, NNMT, FLRT3, LRRC24, NLRP5, FCER1G, TRPM8, CHRM1, HMX1, C2orf78, FOXP3, ARSH, CD22, OR6J1, BOD1L2, ANGPTL7, GNAT2, PLB1,
NINL, IFT46, PIK3R3, TRAF5, PES1, NCOA5, RNF220, TSGA10IP, FABP12, MBNL3, SKA1, VPS28, USP31, SDK2, TTLL2, CCDC167, PRUNE2, PTGER1, FIBP, PCDHB9, RBM15, WASF2, MTA2, FBXO42, ZNF619,
SHLD1, DHRS13, GZF1, GFRA1, RCAN3, BAD, CACNA1B, AHCYL1, MCM9, AP1G2, EIF2B1, COG2, TLE6, SLC35D2, PELI2, ZP3, UPF3A, FAM53C, B3GAT1, ELP3, UQCRHL, PPFIBP1, PHTF2, RNF122, SLC47A1,
RMI2, RCC1L, SEPTIN3, GABPB2, HSD17B12, EBAG9, ZNF33A, PBK, RHOT1, PRRT3, ACSM6, PPP4R3A, ABCF3, NPHP4, CCSAP, PALM2AKAP2

Decreased expression (122):
AHCY, PARP6, FAM86B2, TRAM2, CA3, FTCD, ATP8B4, BLVRB, KANK4, ARNT, METTL4, SYT12, GATA4, CTXND1, MYL3, CHRNA10, CD38, ASCL5, PGBDF, ZSCAN31, PNMA8B, AOC3, FAM186A, BLNK, IL5,
ZNF575, PCDHB13, PTPRB, HHEX, TBX22, LRRD1, TACR2, CNTNAP4, UCP3, C7, MYOCOS, ZMYND15, ADAP1, SLC22A24, MROH8, KCNK7, ERICH6B, GP1BB, OR2F1, LRRC43, CD52, PHOSPHO1, MRLN, EBF2, EPHA10,
PAOX, FA2H, CFAP97, RAB8B, FKBP6, ARHGEF15, TMEM139, ADCY5, PHF13, ABCC3, B3GALT2, APOB, OXCT2, MCF2, BCCIP, ANKRD11, KHNYN, KLHDC4, PTN, MCUR1, PATL1, TCF19, MTIF3, TOMM40L, H2BC17,
IQSEC3, ECHDC3, SNX7, BNIPL, INPP5J, RAB3D, SLC1A5, SPIN2A, TNFAIP3, ESR1, ZBTB16, TMEM38A, TLE5, SPCS1, ZNF836, EPHA5, ADRA1A, CSF1, LRRTM2, VILL, FARP1, OLFM3, WDR46, CLEC19A, PTCHD4,
ALOX12B, EVA1C, SCUBE2, CRYZL2P-SEC16B, PSMD8, KLHL25, H2BC11, TBC1D8B, PRMT1, SLC13A4, CSTF1, NUDT11, SAE1, HMMR, ITGB1BP1, REV3L, PLCB3, UCHL3, STEAP2, MRPL52, HLA-A, BLOC1S2

Set: CAMTA2
calmodulin binding transcription activator 2. The protein encoded by this gene is a member of the calmodulin-binding transcription activator protein family. Members of this family share a common domain structure that consists of a transcription activation domain, a DNA-binding domain, and a calmodulin-binding domain. The encoded protein may be a transcriptional coactivator of genes involved in cardiac growth. Alternate splicing results in multiple transcript variants.[provided by RefSeq, Jan 2010] (NCBI Entrez Gene Database, 23125)
